Set: Microbiome Sex-Specific Diurnal Rhythms GSE77221 1.1
Species: Mus musculus
Database: Enrichr library RNAseq Automatic GEO Signatures Mouse
Study: GSE77221
Set type: genes differentially expressed between conditions of a GEO RNA-seq study

Up-regulated or higher (250):
D930048N14Rik, Saa1, Slc45a4, Atp11a, Sdf4, Miga1, Fhit, Moxd1, Etnk2, Gpr155, Sdf2l1, Atp2b4, Cyp2c70, Prdx4, Isoc2b, Scp2, Pla1a, Ppib, Aox3, Cyp4a12b, Rtp3, Hpx, Hjv, Parp4, Fhad1,
Atxn10, A2m, Zfhx3, Bcl6, Masp1, Glg1, Pcnx1, Cpne8, Rft1, Ca1, Col5a3, Itih5, Slc35e3, Acox2, Rassf3, E030018B13Rik, Cd81, Mup-ps19, Nucb2, Stx1b, Sult1e1, Map2k6, Slc22a15, F11, Phkb,
Flrt1, Wdfy3, Madd, Tmem176a, Hc, Bace2, Cspg5, Mrtfb, Acp5, Lrrc58, Nap1l1, Tmie, Mbd6, Gstp1, Insig2, Abca4, Asic5, Dhrs7b, Tsc22d1, Saa2, C8a, Reep5, Lama1, Megf8, Camk2b,
Gm44973, Qsox1, Ugt2b37, Dpp7, Apcs, Mical2, Lrg1, Dct, Cpb2, Ankrd39, Col4a2, Enpp6, Ugt2b38, Cfhr3, Foxn3, Peak1, Pnkd, Treh, Ttc3, Cfb, Tbc1d2b, Blm, Cyp21a2-ps, Scnn1a, Mup21,
Gabarapl2, Aire, Htra4, Kcp, Smpd2, Map3k13, Lonrf3, Hp, Serpina3k, Igf2r, Wdr91, C1rl, AI182371, Tusc3, Parvb, Cyp1a2, Ppp1r3c, Cadm4, Cnbd2, Pdxk, Sema4g, Mug2, Ankrd23, C4bp, Pfkm,
Iqsec1, Slc60a2-ps2, Sdr39u1, Fads3, Ugt2b1, Ikbkg, Fam171a1, Stom, Fkbp11, Aadat, Enpp3, Ppp1r21, C8b, Ces3a, Bbln, Jade2, Gnat2, Hspg2, Cbfa2t3, Rhobtb1, Bgn, Vwa3b, Nme1, Mup20, Atp9a,
H2az2, Ftcd, BC026585, Hdac11, Tmem184c, Mep1b, Aqp4, Slc38a10, Prob1, Man2a2, Rabep2, Qprt, Bok, Dtx4, Srd5a1, Gstp2, Acy3, Prelp, Cebpe, Cbl, Pitpnm1, Abhd12, Gas7, Abcb1b, Cyp2d40,
Rab3d, Arhgap26, Pzp2, Plxnd1, Anapc15, Shfl, 1700066M21Rik, Saa4, Tbc1d32, Gapdhrt, Serpina5, Fbxw9, Atp8b4, Bace1, Cyp2f2, Myh10, Ido2, Ctsz, Cyp4a12a, Enpp5, Gmds, Slc11a2, Ldhd, Nav1, Slc46a3,
Pyroxd2, Pxmp4, H1f2, Ifi27l2b, P2ry4, Nfic, Cyp2d22, Trp53inp2, Ces4a, Pafah2, Cyp4v3, Mug1, Ccnl2, Galns, Fabp5, Ppm1k, Cyp2c40, Tspyl4, Masp2, Dis3l2, Ssr4, Alas2, Ambp, Nadsyn1, Nat8f2,
C4b, Cyp7b1, Orm1, Oxct1, Grina, 1700113H08Rik, Mocs1, Lama3, Amacr, Hsd3b3, Nat8, Trip13, Fam120b, P2rx3, C6, Nlrp6, Rpn2, Capn8, Siae, Naglu, Os9, Prkra, Slc39a11, C9, Nudt13

Down-regulated or lower (250):
Slc22a26 Gmps Gtf2f1 Xbp1 Sec31a Acaa1b Tgm1 Ttpa Sec24d Mrps22 Ppp2r2d Atic Iigp1 Gm15542 Naa16 Ehhadh Hpgd Acot4 Akr1c19 Igfals Pgap1 Rdh16 Trim80 Cyp2c38 Mgst3
Trmt10c Mgat2 Acsl1 Hyal1 Gstt1 Nceh1 Trabd Als2 Magt1 Crls1 Arcn1 Tm6sf2 Gorasp2 Cetn2 Fip1l1 Pctp Bbs4 Agl Cyp2c54 Cyp4a10 Lars1 Mmadhc Gm21049 Atp6v0d2 Setd4
Slc25a30 Top2b Papss2 Dcun1d1 Camk4 Dcaf6 Arih2 Ddx21 Ikbke Tcerg1 Azin1 Gmppb Nol8 Gstt2 Igtp Cda Nt5e Heatr3 Socs2 Cept1 Cebpz Nat8f1 Hsd17b7 Eif4a3 Atf4
Psmb10 Hnrnph2 Brca1 Keg1 Ctsc Irgm2 Bltp3b Dnajb9 Magoh Tmem167 Abcf3 Klb Cyp2c37 Mat1a Srsf2 Mpc2 Fbxl17 RP23-220F20.2 Cbr1 Idi1-ps2 Bnip3 Slc20a1 Srp68 Gmppa Wsb1
Sec24c Etf1 Polr1f Zc3h7a Glce Rbmxl1 Selenok Trappc13 Agtr1a Ptpn9 Apoa5 Syncrip Mrps27 Sdr42e1 Eif2ak3 Usp6nl Wdr45b Idi1 Por Dis3 Srsf3 Maob Glyat Abcd2 Plcxd2
Serpina7 Tmem248 Trim24 Srp54b Dpys Cyp2c29 Ugt2a3 Tceal8 Crat Stx5a Tapt1 Manf Prlr Gstt3 Sec23b Adgrl2 Preb Taf7 Chp1 U2af1 Adck5 Gnl3 Hsdl2 Fmo1 Ik
Mbl2 Mettl13 Hspa13 Hspa5 Cyp7a1 Zfp764l1 Rapgef4 Sult1a1 Slc6a6 Utp18 Pms1 Pi4k2b Eif1a Cldn2 Slc30a5 Golt1b P2ry1 Rida Dars1 Ufl1 Igf1 Pdlim1 Tfg St3gal4 Ewsr1
Noazfp Sash1 Dusp6 Hs6st1 Csad Nmd3 Tmem41b Adamts6 Rrn3 Lrrc59 Alas1 Arfgap3 C330018D20Rik Serpina6 Atg3 Tle4 Morf4l2 Pdlim5 Scfd1 Gm7652 Psme3ip1 Gvin1 D630039A03Rik Nfe2l2 Cebpg
Onecut1 Dcn Pum3 Mrps18b Cnmd Arhgap29 St6gal1 Hacl1 Usp40 Sqor Gdap2 Gpcpd1 Srp54a Btd Gfpt1 Scfd2 Uspl1 Rad17 Uap1 Ube2e1 Adnp2 Akr1d1 Dhx15 Ubxn4 Gbp7
Slc40a1 Rpf1 Wrnip1 Aldh1a7 Smad9 Jmjd6 Septin7 Idi1-ps1 Psmc6 Sdad1 Txndc11 Nipal1 Atf6 Bche Urad Ces1c Prkca Tbrg1 Ptges3 Ero1a Edem1 Lbr Ppp4r3a Chordc1 Nifk
